Organism: Homo sapiens
Source: Enrichr library LINCS L1000 Chem Pert
Set type: genes differentially expressed after treatment with a drug or compound
Resource: https://clue.io/

Up-regulated or higher (176):
AASS, C1orf116, NPAS2, NPHP4, FAM131B, DAP, DICER1, ADAMTS7, THY1, PAX4, IL16, KLHL26, P4HA2, CHMP4A, DYSF, TALDO1, TAF1A, ALDOA, ZNF512B, UBQLN2, CEP104, CCKBR, ADD3, PRPF18, AGO2,
ASMTL-AS1, PRCP, RGS9, GRM1, APOO, ALDH9A1, MYOZ2, ELF5, CCND2, GALNS, ARMC1, ARL6IP1, PLCB3, AFF1, PKP3, KLF3-AS1, HEMK1, DNAH6, FOXC2, APOE, EHD2, CMAS, CCND1, ITM2B, ITGB3,
FNBP1, ARL8B, SYTL2, CDC45, PCLAF, HNF4G, CHMP6, HACL2, COPZ2, UBE2C, ARHGAP33, MELK, CEACAM1, YME1L1, AURKA, ATP1B1, KLHL21, NREP, ERG, EPS15, AKAP9, MPC2, OR7A5, OGFRL1, TCERG1,
DYRK2, CALM3, PMM2, CCR9, REG1CP, ATP5MJ, PAGR1, ESR1, H2BC4, LRPAP1, GUCA1A, BAP1, LAP3, IPO7, NABP1, PCNA, HSP90B1, UTP14A, OAT, NPAS1, PHGDH, BCLAF1, ARHGAP28, GLP2R, NOTCH1,
AKAP8L, TANC2, C11orf71, WASHC3, TAOK1, NR0B2, NUSAP1, LAMP2, PGGT1B, CLEC16A, NR3C1, ZNF148, NR0B1, CBFA2T2, FKSG49, LIMS1, PLCE1, IGHM, ADAM11, SMNDC1, C1QA, ATP11A, ARHGEF10, KIF18B, ITGB1BP1,
AKR1B1, TGFB2, HUS1, PHKB, SLC27A3, CCDC25, ABCF2, APOOL, EN1, RFC5, ARHGAP35, CAPN10, INKA2, CD44, BSPRY, NPTN, AP2S1, HNRNPAB, HADHA, SPAG7, EI24, CHD8, IRS4, CLN5, KCND3,
ASRGL1, CCDC59, CASQ1, CACNG5, ARSD, CLEC1B, PTPRF, PTK2B, MTERF3, ATP2B3, ZNF586, EDEM3, AQP1, A4GALT, ODR4, REEP5, HSPH1, SZRD1, BATF, GPR22, CCL25, DDX31, ZNF407, CYLD, PSME4,
JPT2

Down-regulated or lower (115):
ABCD1, ABHD5, ACKR4, ADAMTS2, ADCY2, ADK, ADO, ALDH3B1, APC2, ARHGAP33, ASAP3, ATF7IP, ATP5MJ, ATP6V1D, B4GALT1, B4GALT7, BBIP1, BFAR, BHLHE40, BIRC2, BLCAP, C2, C2CD2, CACNB1, CALM1,
CALM3, CAND1, CAND2, CCDC92, CCT3, CD69, CDKL5, CIB2, CLEC7A, CLIC4, CLN3, CNTFR, COL10A1, COL4A6, COPB2, COPE, CPNE6, CPS1, CRNN, CROCCP3, CRYAB, CSF1, CSGALNACT2, CSNK2A1, CTNNA1,
CTTN, CYB5R4, CYP1A1, CYP2D6, DAG1, DAXX, DCK, DHRS2, DIAPH1, DLD, DLK2, DNAH3, DOT1L, DSP, DUSP3, DYRK1B, EBP, EIF5A, EVA1B, FXR1, FXYD6, GAB2, GABBR2, GALR3, GCAT,
GFI1B, GINS1, GMIP, GP2, GREM1, H2AC8, H2BC8, HBB, HES1, HOXB6, IDH2, ITGAE, ITGB5, KCNN2, KDSR, KIF14, LMF2, LRRC41, LSR, MIR9-1HG, NENF, NPRL3, NRXN2, NT5DC2, OXCT1,
PEBP1, PSME2, PTK2, PUF60, PUM2, RADX, RMC1, RPL23AP7, STAMBP, SUGCT, TIMM17B, TLE1, TRIM2, USP6NL, VCAN

Set: CPC006 A375 24H-menadione-10.0
